# Differentially Expressed Proteins In iPSCs From HD Patient And Controls PMID30713489

Organism: Mus musculus
Source: Enrichr library HDSigDB Mouse 2021
Set type: gene signatures collected for Huntington's disease research
Resource: https://www.hdinhd.org/

Genes (77):
- Pkm (pyruvate kinase, muscle)
- Eif5a (eukaryotic translation initiation factor 5A)
- Hsp90b1 (heat shock protein 90, beta (Grp94), member 1)
- Actn4 (actinin alpha 4)
- H2ax (H2A.X variant histone)
- Phb2 (prohibitin 2)
- Luc7l3 (LUC7-like 3 (S. cerevisiae))
- Ubb (ubiquitin B)
- Rps13 (ribosomal protein S13)
- Naca (nascent polypeptide-associated complex alpha polypeptide)
- Xrcc6 (X-ray repair cross complementing 6)
- Ddx21 (DExD box helicase 21)
- H2bc21 (H2B clustered histone 21)
- Lin28a (lin-28 homolog A)
- Gspt1 (G1 to S phase transition 1)
- Hsp90aa1 (heat shock protein 90, alpha (cytosolic), class A member 1)
- H2bc14 (H2B clustered histone 14)
- Rack1 (receptor for activated C kinase 1)
- C1qbp (complement component 1, q subcomponent binding protein)
- H2bc15 (H2B clustered histone 15)
- Ubc (ubiquitin C)
- Canx (calnexin)
- Lpcat1 (lysophosphatidylcholine acyltransferase 1)
- Rps11 (ribosomal protein S11)
- Igf2bp1 (insulin-like growth factor 2 mRNA binding protein 1)
- Snrpn (small nuclear ribonucleoprotein N)
- Rpl38 (ribosomal protein L38)
- Ywhae (tyrosine 3-monooxygenase/tryptophan 5-monooxygenase activation protein, epsilon polypeptide)
- Tcp1 (t-complex protein 1)
- Rbbp4 (retinoblastoma binding protein 4, chromatin remodeling factor)
- Dbn1 (drebrin 1)
- Snrpb (small nuclear ribonucleoprotein B)
- Rpl17 (ribosomal protein L17)
- Clic1 (chloride intracellular channel 1)
- Ssb (small RNA binding exonuclease protection factor La)
- Hsd17b4 (hydroxysteroid (17-beta) dehydrogenase 4)
- Rps18 (ribosomal protein S18)
- Gapdhrt2 (glyceraldehyde-3-phosphate dehydrogenase, retrotransposed 2)
- Tpi1 (triosephosphate isomerase 1)
- Ptges3 (prostaglandin E synthase 3)
- Eif5a2 (eukaryotic translation initiation factor 5A2)
- H2aj (H2J.A histone)
- H2bc6 (H2B clustered histone 6)
- Rpl10a (ribosomal protein L10A)
- Gspt2 (G1 to S phase transition 2)
- Rpl34 (ribosomal protein L34)
- Rps4x (ribosomal protein S4, X-linked)
- Rpl29 (ribosomal protein L29)
- Kpnb1 (karyopherin subunit beta 1)
- Pfn1 (profilin 1)
- H2bc18 (H2B clustered histone 18)
- Ganab (alpha glucosidase 2 alpha neutral subunit)
- Prdx6 (peroxiredoxin 6)
- Rplp1rt (ribosomal protein lateral stalk subunit P1, retrotransposed)
- Serbp1 (serpine1 mRNA binding protein 1)
- Pcbp2 (poly(rC) binding protein 2)
- Phgdh (3-phosphoglycerate dehydrogenase)
- Rps19 (ribosomal protein S19)
- Ppib (peptidylprolyl isomerase B)
- Calr (calreticulin)
- Hnrnpl (heterogeneous nuclear ribonucleoprotein L)
- Zfp30 (zinc finger protein 30)
- Rpl6 (ribosomal protein L6)
- H2ac23 (H2A clustered histone 23)
- Ssrp1 (structure specific recognition protein 1)
- Rpl23 (ribosomal protein L23)
- Actn1 (actinin, alpha 1)
- Actg1 (actin, gamma, cytoplasmic 1)
- H2bc12 (H2B clustered histone 12)
- Vdac1 (voltage-dependent anion channel 1)
- Pcbp3 (poly(rC) binding protein 3)
- Gdi2 (GDP dissociation inhibitor 2)
- H2ac12 (H2A clustered histone 12)
- Rps27a (ribosomal protein S27A)
- Eef1b2 (eukaryotic translation elongation factor 1 beta 2)
- Txndc5 (thioredoxin domain containing 5)
- Uba52 (ubiquitin A-52 residue ribosomal protein fusion product 1)

Study: PMID:30713489
